Organism: Homo sapiens
Source: Enrichr library RNAseq Automatic GEO Signatures Human
Set type: genes differentially expressed between conditions of a GEO RNA-seq study

Up-regulated or higher (250):
CCSAP CDK19 PTGDR2 SIPA1L2 EPC1 ZNF641 SYNE2 RNF125 RP11-1415C14.3 LIN54 CDH24 NMNAT1P1 DBH RHOH C12orf75 E2F7 OSBPL5 AP004289.1 LRRC63 SYNE3 TMEM212 GLCCI1 SMPD1 IFTAP SH2D1A
AL590235.1 SLC12A4 PIK3R3 SUN2 MORC4 GCNT4 RGMA RUNX1 NCOA1 EVI2A CDR1 JARID2 ELOVL4 RIPOR1 YPEL1 FAM111A RESF1 LAT TRAV9-2 MTURN PTPRC POLL POU5F1P4 NREP STAM
CASTOR3P ABHD17B DAB2 FBXO3 PTCH1 ABHD2 MME CRB1 RP1-164L12.1 GATA3 ARB2A FSBP FSIP2 RP11-102M11.1 TXNIP RAG1 SATB1 MPPE1 ULK1 KMT5B AJUBA SEPTIN5 TCP11L2 PIK3CG ZNF117
PROX1 ZNF91 MFHAS1 NEGR1 AKAP5 THEMIS DGKA DNMBP THSD7A EPHA5 MICALL2 MLXIPL GRAP2 HIPK1 LIG4 CD247 LMO7 PNPLA8 TMEM45A MPPED2 PCMTD1 MAN2A1 SLC8A1 PGM2L1 KNL1
EDEM1 MGC2752 CD96 TRAV8-4 DUSP16 PLXDC1 ARHGDIG ASH1L TRBV7-4 RNF215 ADAMTSL3 CNOT6L RASGRP1 CRIM1 RP11-697E2.6 ETV5 SSC5D TRPV6 KMO FYB1 CTD-2060C23.1 TRAV13-2 DIP2A SYNE1 ANKRD20A5P
RP11-673D15.9 SCN3A IER3 DAAM2 TECRL ACSF3 TRAV8-2 SLC43A2 IL17RA SPECC1L-ADORA2A OPALIN CCNG2 GPCPD1 AOX2P ABTB1 RAG2 PLEC PTPRK AQP3 ZFTA PTAR1 GOLGA8F TNRC6C ABCA17P TDRD9
IRX1 EPG5 NEIL3 ABCC5 PMS2P6 CYLD CHD1 OR4A14P RBM33 PELI2 EPHB6 KLHL24 FRY PEBP1P3 BMAL1 RP11-574K11.31 TENM1 OGA IKZF2 SLIT1 HDAC7 ANO6 PBXIP1 SOS2 LRRN1
DNTT TRAV1-1 SCAI SULT1B1 C18orf32 IDNK ABCA7 BICDL1 CALCOCO1 AC243687.1 ZBTB20 INTU CCM2 FNBP1 HBEGF DOP1A RORB RP3-370M22.8 EGR3 CCDC71L TBC1D10A NR4A3 CAPS MAFK KAT2B
CDKN2D E2F8 SH2D3C ANKRD36BP2 CELF5 MXD4 PLEKHG2 ITM2A SETD1B RGCC LCP2 TOP6BL CKAP2L SNRK AFF2 ANXA11 SCG2 PLXNB1 CYP3A5 SAMD12 LAIR1 TNFAIP3 YPEL5 TOX2 PBLD
CYTH2 BTG2 WNT7B ZNF521 ANKRD36B TOX GLIPR2 CCR2 SOX4 BMF TRBV30 MDM4 FRK AC006042.8 CTC1 UCP2 AGAP7P MTCL1 MXD3 AP000769.1 CREBRF SLFN5 CD38 LDC1P TRAC

Down-regulated or lower (250):
ZNF286A, EEF1E1, TCP1, PRKCH, POLR3G, ALDH18A1, LGMN, CCT5, RHOV, EBNA1BP2, GOT2, PFAS, YBX3, CYCS, IFRD2, POMP, NPM3, YY1P2, NLN, SHQ1, SMS, SPNS3, HSPD1, HMGCR, RARS1,
IMPDH2, SETD7, MRPS18B, NIFK, TBC1D16, VDAC1, GNL3, LRPPRC, WDR3, GART, ZNF705A, PELO, PSPH, SCN7A, RUNX3, RP11-326A19.5, HMGCS1, NKG7, DDX21, HSPE1, PRDX4, RP11-598P20.5, SH2B2, C1QBP, EIF4EBP1,
GTPBP4, IFI6, CLNS1A, GPA33, PGAM1, LDHB, CDK2AP1, ELOVL6, MIX23, ALKBH2, BCHE, SLC25A32, TMA16, LYPLA1, HSPA4L, TBCD, IMP4, ENO1, PSAT1, NAA50, CACYBP, RFX8, IGHV3-30, CPA4, ANAPC1,
MDN1, RITA1, CYP51A1, MYO7B, PDCD5, ACAT2, AC004556.1, MTFP1, DHX37, PRKCA, SOWAHA, PRMT3, DHCR7, CDC123, NRN1, PPFIBP1, CCDC138, SQLE, TOMM5, FDFT1, MRM1, APCDD1, GPI, RGPD1, SRPRB,
BMP4, RP13-1032I1.10, AK2, AC009245.3, MAPKAPK3, POLR1B, EVL, S100A4, AHSA1, IGHV3-7, EXOSC7, RRP12, VARS1, FARSA, GBE1, P2RY8, TPCN1, FAM120AOS, LDHA, RASAL1, ETF1, CYTIP, PGPEP1L, DARS1, MTHFD2,
SUSD4, DESI1, IGHV3-33, SSB, COPRS, MAK16, CD300A, SHANK1, QTRT1, CAD, TPD52, PHB1, WDR12, SNRPF, FABP5, POLR2H, CR2, LTA4H, SLC19A1, DCTPP1, PUM3, MTHFD1L, TRGC2, BCCIP, NME2,
ADK, ACKR3, AHCY, FASN, CARM1, UTP20, NAT10, ACAT1, RPF2, ZSCAN4, GNPDA1, STRADB, MVD, EIF1AX, LRRC59, TPI1, LIMS2, CD55, TOMM20, TRGC1, DPP6, NPM1, MVK, GXYLT2, SNRPE,
NME1, NRARP, KANK4, ACACA, GGCT, GPX7, NDUFAF2, MRPL17, MAP3K8, PPA1, INTS13, TXNDC5, XPOT, TRGV2, IPO5, CR1, HK2, NDUFAF8, ARMCX7P, PFKM, RRS1, RRP15, TMEM158, RGS3, WDR77,
ASB13, ATP5MC1, DNPEP, THOC3, MRPS28, BZW2, CAPSL, ITGA1, CD82, RP11-56M3.1, UNG, PAICS, EBPL, STIP1, FGR, ID1, MRPL12, HDHD5, FAM27E3, NDUFAF4, VEGFA, SORD2P, WDR46, NUDT5, UCK2,
CTB-63M22.1, PCBD1, CD7, AC104534.3, PAWR, TFRC, NEIL2, MRPL37, NPM2, DTX1, WDR75, ICOS, PUS7, TAGLN2, MYBBP1A, PCGF5, FDPS, MIF, ITPRIPL1, EIF2S2, CTNNAL1, SOD1, LYAR, FOSL2, NOL7

Gene list: Dimeric Notch1 Rbpj T-Lymphoblastic GSE72482 3
Study: GSE72482
